Organism: Homo sapiens
Source: Enrichr library LINCS L1000 Chem Pert
Set type: genes differentially expressed after treatment with a drug or compound
Resource: https://clue.io/

Up-regulated or higher (25):
FSD1 IL6ST PRX PAX4 ARHGEF10 CDC40 CDH3 PLCE1 DYNLT3 TCP11L1 IFT122 SERPINB13 ATG9A AKR1C3 WASHC3 GTF2H2B KCND3 NPHP4 SFRP1 FBXO24 HEXIM1 IGHMBP2 SNHG20 AASS DNMT1

Down-regulated or lower (15):
ADCY2, ASAP3, ATAD2, BBIP1, CACNB1, CDK2, CHD7, DDX49, DHRS2, GRM5, IGFBP1, IGFBP2, PDIA6, REX1BD, ZSCAN2

Gene list: CPC009 PC3 6H-BRD-K29143967-10.0
